# CPC006 NOMO1 6H-curcubitacin i-10.0

Organism: Homo sapiens
Source: Enrichr library LINCS L1000 Chem Pert
Set type: genes differentially expressed after treatment with a drug or compound
Resource: https://clue.io/

Up-regulated or higher (170):
ETV2, FBXL12, DPM2, CPD, CREB1, CAPN10, RFC5, ZWINT, HNF4G, DICER1, PCM1, ANP32A, SMC1A, CPED1, TJAP1, CDH3, EPHA3, PTK2B, NPHS1, CGGBP1, MPC2, ANKRA2, DNAH9, ADCYAP1, CDC40,
DCTD, ODR4, CCNF, C2CD2L, CUL9, ASRGL1, REG1CP, ATP6AP2, PRPF18, CYLD, PLCE1, EOLA1, GSTA3, ITGB1BP1, ACTG1, AASS, KAT8, PPP1CC, KIF5C, KANSL2, SLC25A13, PXMP2, ZXDB, CDV3, ERLIN1,
CACNG5, CCL25, FAM131B, FOXJ2, STX1A, P4HA2, HEY1, BRINP2, ESR1, CAP1, PPM1H, CHD8, GPC1, DCAF10, CFH, CAPRIN1, AIRIM, FGF5, NPRL2, HSP90B1, ADH5, CDHR1, DTL, FBXL6, CD4,
ST8SIA3, PPFIBP2, CLDN7, CD33, NEMP1, PAX4, AP2S1, JPT2, KLHL21, TRIM13, KXD1, TCERG1, EFNB2, CPA4, JUN, SLC27A3, HIGD1B, IL4R, GPC4, MELK, SLC19A4P, RBM15B, HLF, WASHC4, CEP85,
RFC2, ZW10, IGHM, BABAM2, HAX1, GYS1, PHGDH, BAP1, E2F3, CYP2W1, UBQLN2, MPIG6B, NPRL3, GLUL, C2CD5, TLCD3A, MAIP1, CEP76, ARHGEF3, SNCA, DOCK4, GJB3, C11ORF48, PPIA, MNAT1,
HBB, FBXO9, GRID2, SORBS3, DMWD, EDEM3, ANXA11, CDK11A, BCL2L14, UBE2C, SYNGR3, AQP1, ALMS1, DOCK6, GOLGB1, NRXN3, HLA-C, ARID1A, NREP, CTBP1, ERAP1, POLE2, MARS1, LSM14A, SYK,
EPOR, EI24, LOXL1, ZNF586, DNAJB4, PKP3, CT62, CAV1, VWA7, ZSWIM1, DDX28, HOXD1, CCR9, FOXC2, HOMER2, RITA1, OGFRL1, CATSPERG, APEH, DLEU2

Down-regulated or lower (72):
ABCG1, ABHD5, ABI2, ACKR4, ADAM3A, APOA1, ARAP2, ARFGEF1, ARIH2, ARL6IP4, ARMH3, BIRC3, CANT1, CASKIN2, CCDC85B, CCHCR1, CD40, CDH2, CDKL3, CDKN1A, CEP135, CFLAR, CHD3, CLCNKB, CLN3,
CNOT4, DEPDC5, DPF2, DSP, DUSP7, EFCAB14, ELK4, EPRS1, ERG28, ERGIC3, EYA2, GTF3A, GUSBP11, HAND2, HR44, IARS2, ICAM3, IKBKE, IL15, INPP5B, LAMB4, LPAR2, MAPKAPK2, MTMR8, NR5A1,
OCM2, OPRM1, PCM1, PIK3C3, PLAC4, PPIG, PPY, PRR16, RECK, RPAP1, RREB1, SLC26A1, SMARCC1, SMNDC1, SOX11, TAF6, TMT1A, TSLIG2, TSPAN4, UBE3C, WSB1, XBP1
